# GSE129370_2_v_1_ethanol_mouse

Organism: Mus musculus (genes given as human orthologs)
Source: Harmonizome dataset RummaGEO Drug Perturbation Signatures
Set type: drug perturbation
Association: gene-drug perturbation associations by differential expression of gene following drug perturbation
Measurement: gene expression by RNA-seq

wt liver sample pair fed strain c57bl/6 age 3 months agent /variation wildtype sex female vs ko liver sample pair fed strain c57bl/6 age 3 months agent /variation sirt6 specific knockout sex female (RummaGEO, )

Increased expression (34):
GRID1, POGLUT1, MED21, SLC35F6, RBFA, HOXB1, PI4K2B, CDIPT, SAT2, COL4A5, DYNLT3, ZNF445, SLC17A5, COX6B2, ZMYND8, CSTB, TRIM32, SERF1B, NETO2, IRAK1, ADGRV1, PCP4, GLRA3, ZWINT, RHPN1,
MARVELD3, UBXN2B, RPL23A, C5, SHH, CCDC91, TRPM6, AARS2, SARAF

Decreased expression (22):
- TBL3 (transducin beta like 3)
- FBF1 (Fas binding factor 1)
- SRGAP3 (SLIT-ROBO Rho GTPase activating protein 3)
- ARPP21 (cAMP regulated phosphoprotein 21)
- MON2 (MON2 regulator of endosome-to-Golgi trafficking)
- FOXP2 (forkhead box P2)
- NDUFAF7 (NADH:ubiquinone oxidoreductase complex assembly factor 7)
- PRR14 (proline rich 14)
- NWD1 (NACHT and WD repeat domain containing 1)
- S100A14 (S100 calcium binding protein A14)
- RHO (rhodopsin)
- PIWIL2 (piwi like RNA-mediated gene silencing 2)
- CHST13 (carbohydrate sulfotransferase 13)
- NFIC (nuclear factor I C)
- SRRM3 (serine/arginine repetitive matrix 3)
- NRK (Nik related kinase)
- CACNG8 (calcium voltage-gated channel auxiliary subunit gamma 8)
- APPBP2 (amyloid beta precursor protein binding protein 2)
- TEX51 (testis expressed 51)
- CCDC30 (coiled-coil domain containing 30)
- CA8 (carbonic anhydrase 8 (inactive))
- VIT (vitrin)

Study: GSE129370
Link: https://rummageo.com/term-search?q=GSE129370
